Organism: Homo sapiens
Source: ChEA3 benchmark signatures
Content: genes that go down after a single transcription factor is knocked out, knocked down or overexpressed (GEO study)

Genes (229):
ABHD10, ACOT2, ACTB, ADAM9, AEN, AHCY, AMIGO2, ANXA2, AP1M2, AP2M1, ARC, ARHGAP29, ARID5B, ARPC1A, ARPC5L, ATP5MF, AXIN1, BANF1, BMAL2, BOLA2B, CALM2, CAMK2N1, CBX3, CCL2, CCN1,
CCN2, CCND1, CDK4, CDKN3, CFL1, CLIC1, CNBP, CNN3, CORO1C, COX4I1, COX7A2, CSRP1, CSTB, CYCS, DBF4, DCTPP1, DDX1, DDX5, DEK, DHRS4, DNMT1, DYNLL1, DYNLT1, EEF1A1, EEF1A2,
EEF1B2, EEF2, EIF2B3, EIF4A1, ETHE1, FAM168B, FAU, FHL2, FLNC, FN3KRP, FOXD1, FTH1P5, FTL, GAS6, GEMIN6, GGCT, GID8, GNG5, GOT2, GPI, GPRC5A, GTF3A, H1-0, HBEGF, HMGN3,
HNRNPA2B1, HNRNPAB, HUWE1, IER3, IFITM3, IFNA17, IL18, IL2RB, IMP4, IMPA1, JPT1, KCMF1, KIFC1, KPNA2, LAMB3, LDHA, LGALS1, LSM5, MAGEA5P, MAGED1, MANF, MAP2K3, MAPK1IP1L, MGST3, MIR21,
MMADHC, MRPL15, MRPS16, MT1X, MT2A, MYC, MYD88, NACA, NAE1, NDUFA9, NDUFS6, NDUFV1, NFKB1, NIPA2, NME1, NNMT, NOMO2, NOP10, NUP93, OAZ1, ODC1, PCID2, PCLO, PCNA, PFDN2,
PFN1, PFN2, PITPNB, PLGRKT, PNO1, POLR3K, PPIA, PSMB7, PSME1, PTP4A2, PUF60, RACK1, RBM4, REXO2, RGS4, RND3, RNH1, RPL10, RPL13A, RPL17, RPL18, RPL18AP3, RPL23, RPL24, RPL27A,
RPL28, RPL30, RPL31, RPL34, RPL35A, RPL36, RPL36AL, RPL37A, RPL38, RPL39, RPL41, RPL6, RPL7, RPL7A, RPL8, RPL9, RPLP0, RPLP1, RPS12, RPS13, RPS15, RPS16, RPS17, RPS18, RPS2,
RPS24, RPS29, RPS3, RPS5, RPS6, RPS9, S100A10, S100A2, SDF4, SDHA, SEC13, SEC31B, SEC61G, SH3BP4, SIGMAR1, SLC1A5, SLC25A3, SNRPG, SPATS2L, SRSF5, SRSF7, STEAP3, TIMP1, TK1, TMA7,
TMBIM6, TMED3, TMEM258, TMEM50A, TNFAIP1, TOMM22, TOMM34, TP53I3, TPT1, TRIAP1, TRIP13, TSPAN14, TUBA1A, TUBA1C, TXNRD1, TYMS, U2AF1, UBA52, UBC, UQCRFS1, UQCRH, UQCRQ, VDAC2, VIM, VTI1B,
XPO1, YBX1, YTHDF1, ZDHHC7

Experiment: WT1 OE HUMAN GSE5117 CREEDSID GENE 2720 DOWN
